Organism: Homo sapiens
Source: Enrichr library L1000 Kinase and GPCR Perturbations
Set type: genes differentially expressed after knockdown, knockout, mutation or overexpression of the named gene
Resource: https://clue.io/

Up-regulated or higher (300):
ABITRAM ACR ACTB ADAMTS20 ADNP2 AGAP2 AKAP10 AKAP6 ALLC AMH ANKMY1 ANKRD12 AP3S2 APOBEC3C ARFGAP1 ARMH3 ATAD3A ATOH1 ATP6V1C1 ATXN2L AZGP1 BCCIP BHLHE40 BMP8B BTG4
BTN2A2 BUB1 C2CD3 CADM4 CALML4 CAMKMT CAMSAP1 CASR CASS4 CBX2 CCDC57 CDC25B CDH12 CDH18 CDKL2 CEACAM8 CEP170 CEP250 CFAP74 CFL1 CHRNB3 CHRNE CLCN1 CLDN11 CNNM2
COX10 CSF3 CTH CXXC1 CYB5R4 CYP2F1 CYTH2 DDX52 DHX34 DHX9 DIAPH2 DLGAP1 DLGAP2 DLX4 DLX6 DMC1 DMWD DNAAF1 DOCK5 DOCK9 DRD3 DYM DYNC2I1 DYNLRB1 EDA
EFR3B ELL EMSY ENTPD7 EP400 EPB41 EPRS1 ERC1 ERC2 F8 FAM106A FAM110D FASTKD4 FAT4 FCGR3B FEM1B FFAR3 FGF14 FGF23 FHL5 FMO4 FOXD2 FOXL1 FOXO3 FZD6
FZD8 GABBR2 GAD2 GADD45G GEMIN7 GNAT2 GPR45 GPR63 GPT GPX5 GRIP1 GRM7 GSTA3 H3-3B HCRT HCRTR2 HDAC5 HMX1 HNF4A HOXA10 IER3IP1 IFNA14 IL5RA INTS3 JAK3
KCNC1 KCNC2 KDSR KHDRBS1 KIAA0087 KLHL1 KLHL18 KLRC3 KRT75 KRTAP1-3 LAMP1 LDHAL6B LILRA1 LINC00474 LINC00588 LOC100129648 LOC202181 LOC220077 LOC647070 LPA LPAL2 MAGEB4 MAPK8IP3 MBTPS1 MC2R
MCF2 MCF2L2 MCPH1 MEAK7 MEGF8 MGC12488 MMP10 MMP25 MMP8 MS4A2 MTHFR MTMR8 MTNR1A MTNR1B MUC5AC MUSK MYLK3 NACA2 NACA4P NAPG NELFA NIPA2 NOTCH1 NR2C2 NRG2
NUDT9 OAT OCRL OR2H2 OR7C1 OSBP PAK5 PCDHA2 PCNX1 PDCD11 PEX5L PGRMC2 PHEX PIAS4 PIK3R4 PITPNM3 PIWIL2 PLA2R1 PLEKHG3 PLIN3 POLR1F POTEKP POU3F1 POU6F2 PPARD
PPIA PPP1R2C PPP4R4 PPY2P PRAMEF11 PRDM5 PRELID3A PRKG2 PROC PRPF6 PSG9 RAB3GAP1 RAP1GAP RB1CC1 RBMY2FP RCN1 RECQL4 REEP4 RFPL1S RGS6 RHEB RIGI RNF40 RNF8 RPL13A
RPL15 RPL18 RPL23AP7 RPL35 RPL7 RPL8 RPS2P45 RPS6KA6 RPS8 RREB1 RRN3P1 RSAD1 RSRC2 RUNX2 SCIN SCNN1B SDC1 SEC14L3 SEC23IP SECISBP2 SERINC1 SETD2 SETX SGCD SH2D3C
SIRAL2 SIRT2 SLC22A13 SLC25A32 SLC35H1 SLC6A13 SLCO1A2 SMARCA2 SMG6 SMNDC1 SMURF1 SNCG SNTB1 SPATA6L STAM2 STIM1 STK38L STXBP6 SUPT6H SYNE1 SYT12 TAF7L TFDP3 TFE3 TMEM212
TMEM53 TPP2 TREH TRPC3 TSPYL1 TUBA1C UPF1 USP33 USP8 VGLL3 VPS53 WIZ XCR1 ZBTB7B ZCCHC14 ZCWPW1 ZER1 ZFP36 ZNF143 ZNF335 ZNF384 ZNF408 ZNF460 ZNF518A ZNF550

Down-regulated or lower (300):
SLC18A3, SUZ12, ETFB, TPT1P8, MMP11, NPRL2, PLAA, TM9SF3, THOC5, GDF11, FTSJ3, CRYBG2, ABO, CCT8L2, METTL3, CHML, ALS2CL, GRIN2B, PIGF, KIF3C, PMCH, EML4, PLP2, CCDC134, DPEP2,
PPP1R12B, RNASEH1, APBB1, E2F1, SPAM1, IARS2, ECH1, GFUS, CCL24, PRKCE, CLUL1, FBXO41, CBX5, MUC3B, DRAP1, PCDH8, TNNI3, TIGD6, SHANK2, RAD51B, SSTR2, PIDD1, SHCBP1, KLHL23, ZNF639,
KIAA0319, AVPR2, BNIP2, MAP3K3, RPE, USP6, RANBP1, CLDN14, SZRD1, MICA, NOP14-AS1, SETD4, ATXN2, TMEM127, PEX26, APOL5, HMHB1, RPN1, AGGF1, NECAP2, MTARC2, NOP16, CCN2, ILK, APOM,
KLK10, PUS7, ANGEL2, SARS1, USP49, P2RX3, SNX13, TAS2R16, RND2, EPOR, CREB1, RTEL1, MYO1B, GUCA1A, TRIM21, KCND1, ZMYM4, NR2F6, ELK4, DPP3, NOX4, GPR137, BRME1, S100A13, ANK1,
C14orf93, MLX, HLA-DQB1, POLR1C, DFFB, LOC339290, HBD, MAPKAPK5-AS1, TMEM143, DGCR8, FAAP24, GYPE, YJU2B, PRSS21, GART, KCNJ8, SP100, VPS28, DLST, EXOSC9, ELOA2, ZFYVE21, AKIRIN2-AS1, CAPN11, STX2,
KRT19P2, RBP3, PDGFB, UBE2C, MTF2, RNF34, SETDB1, FYCO1, DNMT3L, DNAJB5, DEXI, DCUN1D1, RPS19, RGSL1, NCLN, CENPI, UMPS, TBX2, RFX3, TM2D1, RIF1, AUNIP, SP110, CRELD1, IL22,
ANP32A, DTNA, PPIC, LATS1, BAG3, IL1RAP, MRPS16, CHRNG, ZSCAN32, TOE1, MTA1, ZNF345, PRSS23, RPL23AP53, TRAF5, ACKR4, EIF2B1, NPM3, SNRK, TIMELESS, SLC25A22, COX7A1, BTF3, ZNF484, SDHB,
SH3BP2, IKZF2, POU3F4, PIGN, MFAP3, GRAP, C2CD5, ASB7, CANT1, MRE11, H2BC17, MYO19, EYA3, TBX6, DES, KIAA0509, FLT3LG, DPH5, LOC441601, ECSIT, HIC2, ARHGAP1, KDM4A, SF3A3, TAF9,
TNFRSF4, MINDY1, SH2D3A, PLXNB1, SSH3, ALG8, CDC20, C1QL1, CHAF1B, LOC400084, PMCHL1, SSX7, LSM2, LIMD2, KLRB1, PSPN, TRMT13, TGS1, MMP16, SLC6A2, WRNIP1, SLC35A1, SERPINI2, OR1D2, LDB3,
PCBD1, MTNAP1, CSN3, MYH14, ACAP2, TRIM15, TRIM23, MTRR, SEPHS1, NAALADL1, PRMT2, TECTA, IL3, NHP2, ABCA11P, RPIA, OR1E1, SCN2B, S100A5, NFRKB, DUSP8, CAT, TUBA1A, CTAG2, PDLIM2,
MIA3, ASAP2, NFKBIL1, GPR19, GUCA1B, FCMR, SOX1, SSTR5, H2BC13, RASA2, SFPQ, CGREF1, CCNE2, ZNF668, YIPF4, ZNF117, GSDMD, GPATCH4, ULBP1, KIF15, FRAT1, RIPK1, PCDHB11, PHOX2B, RARG,
PDCD1, NIF3L1, LINC00312, EFNB3, RFC4, SLC67A1-AS, LINC03124, CNGA3, MTERF3, SRSF1, MEGF6, TGFB1, APOLD1, SLC5A4, PACS1, METTL16, ALAS2, H3C11, CDK4, RPS3A, GNPDA1, KIF25-AS1, N4BP2L1, ZZEF1, SCNN1D

Gene list: DDR1 knockdown 96h MCF7
